Alpelisib_SW 1088
Homo sapiens, Harmonizome dataset Tahoe Therapeutics Tahoe 100M Perturbation Atlas

Alpelisib perturbation in SW 1088 cell line (Tahoe Therapeutics)

Set type: drug perturbation
Association: gene-drug perturbation associations by differential expression of gene following drug perturbation
Measurement: gene expression by RNA-seq

Increased expression (100):
COL6A3, TGFBI, FNDC3B, NRXN3, CANX, FN1, MYH9, PLOD2, PTPN14, KYNU, EXT1, PRELID2, ATXN1, HNRNPA2B1, EGFR, HIP1, SOD2, COL5A1, ERRFI1, KCNMA1, SMAD3, EXOC4, ITGA2, ZBTB20, TRIO,
HOOK2, CALR, GLIS3, ZSWIM6, ECE1, GOLGB1, GBE1, TIMP3, ARRDC3, HMGA2, MAP4K4, LDHA, RABGEF1, GSE1, SEPTIN9, LRRFIP1, P4HB, MACF1, SPTBN1, PTK2, TEAD1, RUNX1, HNRNPC, ALK, APLP2,
SETBP1, AHNAK, DPYD, MEF2A, ARB2A, VEGFC, WNT5A, ZMIZ1, FBXL7, FLNA, ANXA2, MGAT5, IMMP2L, CD44, TENT2, BRIP1, NCOR2, DNAH11, MBD5, BBS9, MYO9A, ANO6, AGAP1, IL6ST, PSD3,
ITPR1, STARD13, MBNL2, BNIP3L, EXOC6B, IQGAP1, FAT1, ABLIM3, SYNGAP1, DSCAM, UBR5, HSP90AA1, FNIP1, ZNF638, NEDD4L, MYO10, TNIP1, ROBO1, HIVEP3, PTPRM, SEMA5A, BTBD9, MPRIP, HIPK2, METTL15

Decreased expression (100):
TMSB10, MT2A, VIM, SPARC, FTL, HLA-B, MT1X, PTMA, COL1A1, TMEM158, EIF1, RPL35A, RPL28, RPS6, COL1A2, S100A9, HLA-C, POTEF, S100A10, TPT1, RPL34, LOC112694756, RPLP1, S100A6, CXCL8,
GARS1, GAPDH, IGFBP7, GNAS, COL6A2, ERO1A, HLA-A, KMT2E, CST3, B2M, CAVIN1, ELL2, PDIA3, HILPDA, RPS23, LGALS1, RHEB, ARF1, ACTG1, PRSS23, H3-3B, SCD, RPL36A, RPS19, RPLP2,
RPL11, RPL31, AKAP12, MARCKS, TENT5A, RTN4, PPDPF, CD63, CCNI, WSB1, BSG, MATR3, PABPC1, UGCG, PDE4D, NUCKS1, PKM, COL6A1, SEC61G, HMGB1, EGR1, RPS21, RPL7A, RPL37A, EHD2,
RPS24, RPS5, RPL36, SERF2, CBX3, RSRC2, TIMP2, GNB1, RPL8, SDC4, MYL12B, INHBA, SCFD2, RPS12, TMEM165, SEMA3A, PSMA7, TBCA, MYL12A, TMSB4X, RBM39, RPL12, NPM1, MAP3K2, UBC
